Almonertinib (mesylate)_A549
Homo sapiens, Harmonizome dataset Tahoe Therapeutics Tahoe 100M Perturbation Atlas

Almonertinib (mesylate) perturbation in A549 cell line (Tahoe Therapeutics)

Set type: drug perturbation
Association: gene-drug perturbation associations by differential expression of gene following drug perturbation
Measurement: gene expression by RNA-seq

Increased expression (100):
- IGFBP3 (insulin like growth factor binding protein 3)
- SERPINE1 (serpin family E member 1)
- GRB10 (growth factor receptor bound protein 10)
- SPTBN1 (spectrin beta, non-erythrocytic 1)
- PTPRJ (protein tyrosine phosphatase receptor type J)
- FLNB (filamin B)
- ANKRD11 (ankyrin repeat domain 11)
- MCL1 (MCL1 apoptosis regulator, BCL2 family member)
- CA12 (carbonic anhydrase 12)
- UACA (uveal autoantigen with coiled-coil domains and ankyrin repeats)
- KCNMA1 (potassium calcium-activated channel subfamily M alpha 1)
- NAV2 (neuron navigator 2)
- CMIP (c-Maf inducing protein)
- OGA (O-GlcNAcase)
- ACTN4 (actinin alpha 4)
- MYH9 (myosin heavy chain 9)
- TRIO (trio Rho guanine nucleotide exchange factor)
- FMNL2 (formin like 2)
- PLEC (plectin)
- GPRC5A (G protein-coupled receptor class C group 5 member A)
- HNRNPA1 (heterogeneous nuclear ribonucleoprotein A1)
- PABPC1 (poly(A) binding protein cytoplasmic 1)
- RPL23 (ribosomal protein L23)
- MACF1 (microtubule actin crosslinking factor 1)
- TNIP1 (TNFAIP3 interacting protein 1)
- GNPDA1 (glucosamine-6-phosphate deaminase 1)
- PPP1R15A (protein phosphatase 1 regulatory subunit 15A)
- SMAD3 (SMAD family member 3)
- SCD (stearoyl-CoA desaturase)
- DAPK1 (death associated protein kinase 1)
- SHB (SH2 domain containing adaptor protein B)
- AKT3 (AKT serine/threonine kinase 3)
- MDM2 (MDM2 proto-oncogene)
- FLNA (filamin A)
- IGFBP4 (insulin like growth factor binding protein 4)
- ABTB2 (ankyrin repeat and BTB domain containing 2)
- TNS1 (tensin 1)
- PRELID2 (PRELI domain containing 2)
- ESYT2 (extended synaptotagmin 2)
- NUP58 (nucleoporin 58)
- KIRREL3 (kirre like nephrin family adhesion molecule 3)
- NDRG1 (N-myc downstream regulated 1)
- C1D (C1D nuclear receptor corepressor)
- AUTS2 (activator of transcription and developmental regulator AUTS2)
- RBCK1 (RANBP2-type and C3HC4-type zinc finger containing 1)
- PYGL (glycogen phosphorylase L)
- CTBP2 (C-terminal binding protein 2)
- SHANK2 (SH3 and multiple ankyrin repeat domains 2)
- HNRNPU (heterogeneous nuclear ribonucleoprotein U)
- RB1CC1 (RB1 inducible coiled-coil 1)
- PFKFB3 (6-phosphofructo-2-kinase/fructose-2,6-biphosphatase 3)
- TBC1D22A (TBC1 domain family member 22A)
- LTBP4 (latent transforming growth factor beta binding protein 4)
- SRRM2 (serine/arginine repetitive matrix 2)
- EEF1A1 (eukaryotic translation elongation factor 1 alpha 1)
- ZNF292 (zinc finger protein 292)
- RPL13A (ribosomal protein L13a)
- ZFAND3 (zinc finger AN1-type containing 3)
- PFKP (phosphofructokinase, platelet)
- ADAM17 (ADAM metallopeptidase domain 17)
- PTMA (prothymosin alpha)
- HMGA1 (high mobility group AT-hook 1)
- YWHAE (tyrosine 3-monooxygenase/tryptophan 5-monooxygenase activation protein epsilon)
- RERE (arginine-glutamic acid dipeptide repeats)
- USP34 (ubiquitin specific peptidase 34)
- DENND1A (DENN domain containing 1A)
- FAM13A (family with sequence similarity 13 member A)
- NGLY1 (N-glycanase 1)
- AGAP1 (ArfGAP with GTPase domain, ankyrin repeat and PH domain 1)
- SETD5 (SET domain containing 5)
- VIM (vimentin)
- YEATS2 (YEATS domain containing 2)
- BACE2 (beta-secretase 2)
- UBR4 (ubiquitin protein ligase E3 component n-recognin 4)
- EEF1G (eukaryotic translation elongation factor 1 gamma)
- MSI2 (musashi RNA binding protein 2)
- ZFHX3 (zinc finger homeobox 3)
- PGK1 (phosphoglycerate kinase 1)
- RPL26 (ribosomal protein L26)
- DENND5A (DENN domain containing 5A)
- AHNAK (AHNAK nucleoprotein)
- PPP2R2C (protein phosphatase 2 regulatory subunit Bgamma)
- CDH4 (cadherin 4)
- WSB1 (WD repeat and SOCS box containing 1)
- IGF1R (insulin like growth factor 1 receptor)
- BHLHE40 (basic helix-loop-helix family member e40)
- PMM2 (phosphomannomutase 2)
- SLC25A37 (solute carrier family 25 member 37)
- ABTB3 (ankyrin repeat and BTB domain containing 3)
- RNF213 (ring finger protein 213)
- RPLP2 (ribosomal protein lateral stalk subunit P2)
- RPL7A (ribosomal protein L7a)
- MSN (moesin)
- RAB1A (RAB1A, member RAS oncogene family)
- CALR (calreticulin)
- NPAS2 (neuronal PAS domain protein 2)
- CTTN (cortactin)
- MYO1E (myosin IE)
- LDHA (lactate dehydrogenase A)
- RPS7 (ribosomal protein S7)

Decreased expression (100):
GAPDH, KYNU, FTL, PDE4D, STC1, RPS2, AKAP12, TXNRD1, PAPPA, OSMR, RPLP1, RPS6, NPM1, ELL2, HSPD1, CSGALNACT1, FTH1, TM4SF1, TFPI, POTEF, ITGA2, RPL12, PLOD2, RPLP0, PNRC1,
TKT, PDE10A, VCL, LOC112694756, TOP2A, ARHGAP26, NCOA7, SEMA3C, YWHAZ, EXT1, NAMPT, ASPH, ATP1B1, GRAMD1B, CYP24A1, ALCAM, STAT1, MT1X, ZBTB20, RPS5, ZSWIM6, BICC1, PHLDB2, GLIS3, CD44,
RSPO3, TGM2, COXFA4L3, EREG, DCBLD2, CA8, VDAC1, DDX60L, SH3KBP1, MKLN1, MBNL1, WWC1, SRGAP1, PTGS2, MT2A, ARL6IP1, MAP1B, DOCK4, BMAL2, HSP90AB1, CENPF, EIF4A1, NR3C1, PTBP3, CXCL5,
GABRB3, RAI14, NCEH1, RIGI, RPS24, IRF2BP2, FAM107B, PARP14, RNF145, GPRIN3, BIRC3, NABP1, CDK6, BTG1, ZC3H12C, FOXP1, FNDC3A, PTGES3, VEZT, CXCL8, ATF4, SMURF2, YBX3, UGCG, ARIH1
